Pthrp Overexpression Mcf7 Cells GSE110713 1
Homo sapiens, Enrichr library RNAseq Automatic GEO Signatures Human

Study: GSE110713
Set type: genes differentially expressed between conditions of a GEO RNA-seq study

Up-regulated or higher (250):
AASDHPPT, ABCC1, ACOT1, ACOT4, ACOT9, ACSL1, ADAMTSL1, AGR3, AK3, AKR1C2, AKR1C3, ALDH1B1, ALG1, ALOXE3, AMDHD2, AMOTL1, ANKEF1, ANXA9, APOD, ARAP1, ARHGAP4, ARHGEF37, ARPIN, B3GALNT1, B3GALT6,
BAIAP3, C1RL, CA11, CA2, CAAP1, CACNA1I, CADM1, CAPN5, CAV1, CBY2, CCDC106, CCDC63, CCDC85A, CCNO, CD44, CDC37L1, CEP104, CHMP5, CLCA3P, CMBL, COL6A1, COL6A2, COL9A3, CTDNEP1, CYB5D1,
DBN1, DCAF10, DDIT4, DDRGK1, DGKA, DHRS2, DKK1, DLG4, DNAH3, DNAJC11, DNAJC18, DVL2, ECI2, EHD2, EHD4, EIF3H, EML1, ERMP1, F12, FAM110B, FBXO17, FBXO27, FDX1, FKBP10, FOCAD,
FREM1, FZD8, GFPT2, GHDC, GJA1, GJB7, GLDC, GLS2, GLUD2, GNA15, GPS2, GPX8, H2AC6, H3C10, H3C8, HECW2, HGSNAT, HIPK3, HLA-B, HOXC12, HSPD1P10, HSPD1P11, ID4, IGFBP6, IGHA2,
IGHE, IL18, IL1R1, INAVA, INHBA, IRAK3, KANK1, KCTD11, KDM4C, KLHL9, KRT13, LAMC1, LDHB, LDOC1, LRRN2, LURAP1L, LYN, LYPLA1, MAN1A1, MAP2K6, MGAM, MIR1915HG, MLLT3, MMP19, MR1,
MRPS23, MVP, MXRA7, NACA, NADK, NECTIN3, NEURL4, NFATC4, NME4, NOL6, NPR1, NREP, NYNRIN, OBSCN, OPLAH, OSBP, P2RY2, P3H4, PANX1, PAX5, PCDHB10, PCDHB16, PCDHB6, PCDHB7, PCDHB8,
PER3, PGGHG, PHETA2, PIGO, PLAA, PLEKHN1, PLPP1, POMK, PPM1H, PPM1L, PRCP, PREX1, PROB1, PROS1, PRRG1, PSG8, QPRT, RAB2A, RANBP6, RCL1, RDX, RGP1, RGS6, RGS9BP, RHOBTB3,
RILP, RLN2, RNF150, RP11-210N13.1, RP11-641D5.1, RPL7, RPS6, RRN3, RRS1, RUSC2, S100A14, SAT2, SCARB1, SDF4, SERPINA1, SESN3, SEZ6L2, SH3RF2, SHB, SIAE, SIGMAR1, SIK3, SIPA1, SIRT3, SKAP1,
SLC1A2, SLC24A3, SLC35C1, SLC35E2B, SLC66A1LP, SMIM14, SMIM22, SMPDL3B, SMU1, SNAI2, SNAPC3, SPINK5, SRL, SRSF8, STAT6, STC2, STIM1, TCEAL8, TLE4, TMEM102, TMEM256, TMEM256-PLSCR3, TMEM26, TMEM9B, TMT1B,
TMX4, TNFRSF18, TNFSF13, TOLLIP, TOM1L2, TPRG1L, TRIM47, TRIM5, TYRP1, UBE2L6, UBE2R2, UGDH, UNC13D, VAMP3, VPS37B, VWA5A, WDR81, WDR90, XG, XPR1, YAP1, YBX2, ZBTB4, ZCCHC7, ZIC3

Down-regulated or lower (250):
QKI, SULF2, LDLRAP1, WWC3, MAFK, COX19, AFG3L1P, ZDHHC14, NUDT4, ZNF486, GPX2, STX1A, EYA4, GRB7, UROS, C1orf21, PPP2R3B, KCTD12, SYK, RALA, CACUL1, TFF3, SDK1, ZNF367, CELSR3,
FGD1, SPTBN1, FIGNL1, BCAN, DNM1, RP11-40A7.2, SULF1, CALCR, TRIM13, MAN2A2, ZNF300, ZDHHC6, ZDHHC8, MPHOSPH6, CLSTN2, SPRN, SLC12A2, BCL2, PTHLH, GRIK3, FAM229A, MELTF, EPHA3, MALRD1, FAM231D,
PURB, TUBGCP2, TSPAN5, MRPL18, RPS4XP11, ZNF701, SEMA6D, ZNF506, FHIP2A, LRRC8A, CCM2, FUOM, IRX3, CACNA2D1, CTBP2, PAXIP1, NETO2, IRX5, REEP1, IRF2BP2, BMPER, PLXDC2, AFDN, LRIG1, DOCK1,
LFNG, PTK7, GPR143, ATP8B2, AFF2, BST2, RP11-447L10.1, MAP3K4, ZNG1C, PRSS23, BORA, QRICH2, TBL1X, TULP4, DOCK4, PLCXD1, MAPK13, FCGRT, SOX2, TCP1, NET1, IL20RA, RP11-241I20.4, PTP4A2, AC245100.1,
ACSS1, ZNF212, ELL3, KLF12, RNF157, WIPF1, EMC3-AS1, DDX12P, USP18, TACC2, SLC25A40, AC005102.1, SORCS1, TOR4A, TMPRSS4, ICOSLG, DACH1, RASIP1, TFF1, COA1, SFMBT2, BUB3, MKI67, WTAP, PLCXD3,
PAK5, NPAS3, ZNF276, EFHD1, CICP14, CYP2W1, TIAL1, FAM133A, SGCE, TNFRSF19, NUP210, TICRR, RPL22L1, SYNJ2, PEG10, ARID1B, KYAT1, BRCA1, EPHA4, C9orf40, CEACAM7, E2F8, FANCA, AC012501.3, PKIB,
CORO2A, AC241585.1, FANCD2, TFPI2, RIMS2, SLC16A9, RP11-313J2.1, FAM166AP7, TIAM1, URGCP, RASSF8, PCSK6, ATP1B1, TBC1D2B, RAB15, SLC1A1, NCAPG2, PTCH1, MTG1, NAV2, TRIM56, ZIC1, E2F2, SLC6A6, INSR,
IQCN, MAN1C1, SNX9, ZNF135, SPTB, BDH1, ZNF711, POLE2, ARHGAP33, UFD1, SIPA1L2, SPIRE2, AC240274.1, GRIN1, ZBTB46, APBB2, TOX3, DYNLT1, ELAPOR1, CCNP, BLVRA, MEST, KIAA1549, SYNPO2, TNS1,
ETV4, PLEKHS1, CRACD, ZBTB18, ZNF257, MLLT6, POLR2J4, CXorf66, H2AZ2, EFHD2, SHH, PHF10, DENND11, CTD-2331H12.8, LRIG3, ORC6, CHST15, PLCH1, OSBPL6, MYEOV, ZMIZ2, PHC2, TNPO3, TBC1D8, PANX2,
ZNF320, ZSCAN18, MKRN3, SPRED2, RAB27A, IGF2R, TMEM51, SFT2D1, RP11-478C6.6, STMN1, CXCL1, PODXL, ANTXR1, NHLRC2, POLQ, RP11-315D16.2, PBX1, GLI3, DGCR8, SEMA4D, NSMCE4A, MCF2L, ZNF732, CALML5, MT2A
